# TADA2B

Organism: Homo sapiens
Source: Harmonizome dataset CM4AI KOLF21J CRISPRi Gene Perturbation Atlas
Set type: gene perturbation
Association: gene-gene perturbation associations by differential expression of gene A following perturbation of gene B
Measurement: gene expression by RNA-seq

transcriptional adaptor 2B. TADA2B functions as a transcriptional adaptor protein that potentiates transcription through coordination of histone acetyltransferase (HAT) activity and by linking activation factors to basal transcriptional machinery (Barlev et al., 2003 [PubMed 12972612]).[supplied by OMIM, Apr 2010] (NCBI Entrez Gene Database, 93624)

Increased expression (390):
SLC26A1 SLC22A10 HHIPL2 GRXCR1 LST1 OR2A25 PRRX1 AK8 PTTG2 FGF17 LRRC74A LAMP3 WDR87 CGA FAM167A VCX2 SOX1 PLEKHG7 SRPX2 CD80 ACOT4 KLHL30 CCR6 KLRF1 C1QTNF9
PRR18 ERVH48-1 CT55 RASAL3 OXGR1 EDN2 APOBEC1 IL17REL MATN3 GNG8 GOLGA7B OR2A12 TBPL2 RNF113B MORC2 SLAMF1 ZNF366 SAA1 CCNO COPZ2 OR6J1 KRTAP5-7 GDNF FGF6 LYVE1
SKOR2 FAM81B SH2D6 GIMAP8 UBE2U SPACA3 OC90 HBD CD69 TMEM71 PTGER1 MYO1G NOTUM SP5 OSR2 GPT PRSS41 SCGB3A1 IL33 ANGPTL5 NPPB GREM1 SLX1A TGM6 SPNS3
KNG1 SDR9C7 OR52A5 GLUD2 TRIM10 CABP4 PITX1 SPINK4 VPREB3 ZC3H11B NEUROD1 DUXA UBQLNL RIIAD1 ST6GALNAC2 ITGB2 ST6GALNAC1 TH SULT1B1 EIF2S3B H3-5 LYZ ADGRG7 ZG16 RGCC
IFIT1B SPMAP1 C8orf89 KLK11 PDF IGF2 HLA-DQA1 CCDC187 TAFA3 IL20 TBC1D3I LY6S OR1R1 CNR2 C1orf185 EOMES SLC17A2 REELD1 SERPINB2 PSG1 H2BC3 RGS4 CFAP206 RBBP8NL H2AC1
H4C12 SERPINB5 PLAAT2 CYP26B1 VCX3B ARMCX5-GPRASP2 MAGIX GOLGA6A FAM228A TBC1D10C EMX2 PRKD3 KLHL41 CCDC42 LTA GPR88 CXCR3 CXCR6 CRYBB2 AQP7 TAS1R2 TAS1R1 CYSLTR2 COX7B2 XKR3
CYLC1 CD244 C2CD4A AKNAD1 TRIM31 URAD COMP SAG SLC8A3 AMH GDPGP1 DNHD1 CD302 RCCD1 TSHZ1 LCN15 CTDSPL TGIF2 GNG12 CENPE HSD17B6 SPDL1 MACROD1 DEPP1 CCDC13
SKA1 MMP9 ESRRB AP2S1 CHMP4C USP47 PXMP2 FOXB1 CCDC85A GRK4 ANP32B DNAJC8 RPS20 ARB2A KIF11 COQ8B KLHL26 IRF7 TTC6 CENPC MACF1 BUB1 MTUS1 PRMT2 PYCR2
SEMA6D C21orf91 ZNF516 NUP214 KCNA7 ZFYVE16 DHRS9 ADAMTSL1 TPPP LEFTY2 GPC6 SOST SGCG UPK3B RSPH10B REP15 FZD9 CCDC125 ABCB11 CHODL KLHL6 TLCD3A RGPD4 SDE2 CFAP52
NPEPPS ANKRD26 TP63 PTGS2 GPR61 LOC124906010 C11orf87 RTN4RL1 IL4R CD276 NSUN4 ARHGAP18 SCMH1 TRRAP MTFR1L CLDN4 FZD4 PLEC PFKFB2 MARCHF7 ZNF280B TNNT1 BCHE LEPR NEIL3
ARRB1 BIVM ABI3 TUBA4A PHF19 SMIM14 DTWD2 PRRG4 BET1L LARP7 AFF4 CCDC18 EIF4A2 NGFR IFI27L2 FGF8 CPN1 PJA2 PLEKHA1 RHPN2 LEFTY1 XIAP SASH1 SGO1 ASIC2
CARD19 RPL22L1 TSPAN18 ITM2C CEP78 SMAD3 YAP1 PRC1 CEP112 EVI5 LGALS1 KIAA0825 OGDH NAA38 C5 SRSF12 HNF4G TET2 ATP2C2 COPB1 C10orf143 PPP2R2C CALD1 REC114 RASD1
PHF7 KPNB1 PIK3R2 CNTNAP3 FERMT1 TRMT6 CLN6 FAM199X BPNT2 TP53I3 ANKRD17 NES HUS1 CD82 ECT2 ADAMTS13 TYW3 FGF13 SH2B1 CENPB FOXP2 THAP5 GDI1 ZNF430 EXOC5
PLAUR ANKZF1 PDIK1L GRK5 C21orf58 SNX30 MKI67 VMA12 RBMS3 CCK ACBD5 AAMDC B3GLCT PDCL ANAPC13 DENND6A PZP ZFP82 MRPL23 CIAO2B RAB11FIP2 RPS8 EIF4ENIF1 ENPP4 DOCK7
MRPS6 ENPEP RNASEH2B NR5A2 CILK1 CILP2 TSPYL1 CTDP1 FAM53A THAP11 CCNF OSBPL5 CERT1 SELENON EYA2 SCRN2 RHOT1 VPS33B OR52A1 MIPEP XPC TMEM51 NPFFR2 NIPSNAP3A ANK3
SPRYD7 MAML1 LINS1 CST3 CRY2 ZNF821 MCRIP1 ASAP1 TOMM40L TSEN54 USP19 MYO9A USP46 PKMYT1 TUSC3

Decreased expression (373):
IL31RA PCDHB9 G3BP2 PHC1 LTB NGB DCUN1D5 RPS27L CD24 PTH2 GPC4 RBPJ ADM CFAP45 TEX12 FOXD1 TRAPPC5 OVOL3 ARFRP1 ZNF99 CDKL5 PODXL PTMA LIPH ZMYND12
ZMYND10 XCL1 C2orf72 HES2 KCNK15 PVRIG ZNF648 PRDX1 PRDX6 SPAAR CRTAM PRR29 LRRC19 INSL6 CA1 HMGA2 FTL C1QTNF9B KRT86 CXCL13 AANAT EIF2S2 GPRC5B SINHCAF SYN3
TERF1 SNTG2 GULP1 H2AC6 UGP2 SFRP1 ZNF706 PRNP APOE ULK4 AASS TUBB2B TNRC6A PSMB4 ATP5F1A MRPL32 POMP S1PR3 TACC2 HNRNPK EGFL6 B3GAT2 CAPRIN2 ADAM33 SSNA1
SKIL SLC7A5 ERBB2 HS3ST5 ADCY2 MCAT CISD3 ZNF532 NOXRED1 CBLL1 UBE2N TJP2 USP9X DNMT3B CCND2 NOL9 SNRPA NALF1 UCHL1 TTC9 CLIC4 TBC1D4 ZDHHC22 MTHFD2 MT1X
TFDP2 STXBP6 HNRNPU GRSF1 FLT1 VSNL1 ZNF521 ZNF462 SYT1 FAM120AOS SET MTHFD1L ZNF738 EPHX4 SLC22A14 MTA3 BAZ2B MFGE8 PPM1B RPL22 CDCA7L SPATS2L PSMA5 ASGR1 SOX4
PTPRT USP44 CUTA RARRES2 HNRNPD LARS1 ZNF770 FUCA2 PPP1R1A GRIA4 POLR3G GLUL GABRB3 PRPF40B ACTB PLEKHO1 CKB B3GALT1 ATP1A1 PROM1 HNRNPAB IGSF22 GOLGA8H RTBDN NTRK2
HRC FOXN3 VASH2 GAB3 KIF19 ABCA12 ZNF550 QKI MAN2B2 RPS21 GPS1 SLC3A2 KDM1A PRKCB KDM2B NUDT11 TDRD6 GALNT13 ANGPTL7 C10orf90 CADPS2 GRID2 TMPRSS11E FTH1 AP1S2
CRIPTO NME2 RAPGEF5 IGF2BP3 NACA METAP1 CHRNA3 LRP1B EIF5 NLGN4X PGRMC2 GPHN RRM2B PRKAB2 PCDH11X RFLNB NPTX2 ARHGEF10 LIN28A MYD88 WHR1 NKAIN1 JARID2 MRPL16 CYSRT1
ANXA9 SHMT2 H2AJ MYH10 YBX1 STC2 LAPTM4B GPR176 GUSB SOX2 CADM2 TMX2 PLCD3 SLC16A1 ACTG1 EDIL3 GRB10 SFRP2 KLHL13 RANBP6 CASS4 WDR5 OAZ1 TMSB15A FARSB
WDFY1 DNER KDELR2 FAM107B SYT6 MDH1 MAPKAPK3 PABPN1 TUFM TMSB10 CARHSP1 PMAIP1 H4C3 SLC7A3 ACRV1 RBX1 COA8 FAT3 MGST1 MLF1 HK2 HSPBAP1 RBPMS2 EIF3K HNRNPA3
OSBPL1A ARHGEF10L C2 DUT SHISA9 PPP1CC SURF2 KIAA0930 C1orf21 FMNL2 MRPS34 TMEFF1 SPCS2 TRPM3 RAB26 TMEM266 HMG20B IGF2BP1 NDUFB7 PSAT1 BEX3 VCAN TIMM44 AHCY ACTN4
FHL1 FRAS1 GFRA1 RABAC1 GLUD1 ZNF324B ECE2 SMIM47 COX7C RPL39 GNPDA1 SEC14L4 R3HDM4 SEMA3F CALM1 TBL1X RPLP1 SRM YAE1 TOPORS RNF220 CCP110 PSMB1 SLC43A1 ATIC
INSR GOLGA6L10 CCND1 TEX11 ZNF487 BBX SMG6 PTPRN IGFBP2 ZNF616 TUBB3 SORBS2 CECR2 ADARB2 RBM15B SLC39A10 KCNN2 RNF144B SRRM1 ENO1 MCM6 ZNF567 WDPCP RPS5 SLC7A1
EIF2AK4 RSU1 TUBB TRAF7 NPTX1 IKZF1 AKAP12 IFITM2 ATG16L1 RNASET2 VIM RTN3 ARID4A PLD5 AXIN1 FKBP4 ADH6 PEF1 NEB SLC38A1 PHF12 HPDL PACC1 IQSEC2 IMPACT
CEP131 RACK1 SYNGAP1 H3-3A RNF122 MTCH2 ROR1 PGM2L1 NPR1 DNAJA2 RALYL ARPC1B PPP1CB PIK3R5 CAT FBL LARP1 PAFAH1B2 TNIK PLEKHB1 CRISPLD1 TMEM161B CCDC91
